Gene set: IGLL1
Organism: Homo sapiens
Source: Harmonizome dataset LINCS L1000 CMAP CRISPR Knockout Consensus Signatures
Set type: gene perturbation
Association: gene-gene associations by differential expression of gene A following perturbation of gene B
Measurement: gene expression by L1000 assay
immunoglobulin lambda-like polypeptide 1. The preB cell receptor is found on the surface of proB and preB cells, where it is involved in transduction of signals for cellular proliferation, differentiation from the proB cell to the preB cell stage, allelic exclusion at the Ig heavy chain gene locus, and promotion of Ig light chain gene rearrangements. The preB cell receptor is composed of a membrane-bound Ig mu heavy chain in association with a heterodimeric surrogate light chain. This gene encodes one of the surrogate light chain subunits and is a member of the immunoglobulin gene superfamily. This gene does not undergo rearrangement. Mutations in this gene can result in B cell deficiency and agammaglobulinemia, an autosomal recessive disease in which few or no gamma globulins or antibodies are made. Two transcript variants encoding different isoforms have been found for this gene. [provided by RefSeq, Jul 2008] (NCBI Entrez Gene Database, 3543)
Link: https://ncbi.nlm.nih.gov/gene/3543

Increased expression (250):
EIF1AY, KDM5D, INHBA, ASS1, RPS4Y1, SFRP4, EGR1, CHAC1, G0S2, COG7, STC2, GSTP1, SLPI, COMP, H2BC5, CTSD, COL5A2, CCN2, CARMIL1, CA2, DDX3Y, POSTN, AOC1, MFAP3L, CA12,
GAS1, HSPA1A, COL5A1, ZMAT3, TRIM22, NOTCH1, AREG, ZNF91, TPBG, BGN, RBM34, GADD45A, SIRT3, COL14A1, IGFBP6, HTRA1, ADIRF, ASRGL1, IFI6, LRRC15, IFIT3, AEBP1, TNFAIP6, THY1, NPIPB3,
S100P, COL11A1, METRN, ELN, SLC2A1, MBD1, CCNA1, AKR1C2, THBS2, ANXA3, ABAT, KLF5, MECOM, SCGB2A1, FBLN1, MXRA5, MGLL, HERC5, ASPN, PCOLCE, MX1, IFI27, XK, DHRS2, RCAN1,
RAB21, LRRC17, F2RL1, VEGFA, STK38, ELF3, ANKRD11, C14orf132, IGLL1, SYNE3, ZNF423, GAS6, NRCAM, SLC7A11, CEL, COL16A1, BAMBI, IFIT1, ASNS, RGS4, TNNT1, VCAN, CALB1, PLK2, FOXD1,
RND3, SLC38A1, SERPINH1, SORL1, SLC16A5, LOXL1, COL10A1, EYA2, FXYD3, NPY1R, SCAF11, RRAGD, KLF10, LYPLA1, AKIRIN1, CSRP2, SCGB1D2, CRISPLD2, RARRES2, SCPEP1, ABCC5, LGALS3BP, KDSR, GPRC5A, SS18,
IRF7, CRIP1, PFKFB3, ZNF652, DDX21, MFAP2, AHNAK2, RGS16, PIM1, RSAD2, SEPTIN11, S100A9, ATP6V1H, COL3A1, DNAJC2, USP9Y, SYBU, H2AC6, PDGFRL, JPT2, PTK2B, SLC30A1, PCDH17, DEFB1, TRIP6,
FBLN2, RBM47, ACKR3, ARPC1B, CDH11, CXCR4, HSPA2, AFF1, SLC35E3, DDR2, PRPF4, OLFML2B, HMGCS2, PXDN, BPGM, GOLIM4, KRT19, CMAS, AK1, UBE2L6, FABP5, SULF1, TGFB3, ISG20, KRT14,
CDCA4, SERPINB2, GNAI1, SLC1A3, CLEC11A, TNIP1, ZFC3H1, KRT13, EFNB2, CHST15, NFE2L1, DUSP7, WBP4, GPX7, NEFM, MYB, DNM1L, DAAM1, NPAS2, PLBD1, ACVR1B, CTSL, SLC35D1, ANK2, OSBPL2,
EPS8L1, IGF1R, CPT1A, PRKCI, ZKSCAN1, SPATS2L, GLUL, KLK10, ZNF185, CRK, DMTF1, PDGFRB, HK2, AZU1, LAMP3, PFKL, TMEM47, PLAAT3, OXA1L, RCBTB1, AKR1C1, NID2, SYT1, UBE2G2, TRIM29,
FGFR3, OAS1, RUNX1T1, NARS1, MUC5B, CEBPG, LTBP1, TRIB2, LTBP2, COPZ2, JRKL, CASP2, MT1X, UPP1, CYP4B1, GPX2, TMEM131L, UCHL1, SLC20A1, FOXO1, SERPINB5, ITGB4, RUNX1, RSL1D1, BAHCC1

Decreased expression (250):
RNF167, MAP7, XIC, GNAS, PCSK1, PON3, SPTSSA, QPCT, RAD23B, CST3, CPVL, PRKACB, FGF13, LAPTM4B, SMC1A, SVIL, DEGS1, TGFBI, CD40, MAP3K5, ACAT2, CPE, LPAR6, CDH3, DMBT1,
PDIA3, IKBKE, NVL, NELL1, CCL20, SUCLG2, HNMT, TMEM14B, TBX3, REG3A, NIBAN1, MAOA, CYTL1, DEFA5, ARHGAP29, SDC2, TSC22D1, LSM5, NHS, CHI3L2, ARG2, ADAMDEC1, SNAP25, FASN, EPHX1,
UQCR10, COPS7A, SEC23A, ASPH, DEFA6, CXCL2, S100A10, CHGB, MRPL9, LYZ, CCL19, SRP9, TXNIP, CDCA3, KRT81, CXADR, DUOX2, JCHAIN, PDLIM3, CCR5, LGALS13, EIF1AX, ACP3, ACSL5, ADGRG6,
ARNT2, SELL, TMEM254, CCT4, COQ8A, P2RY14, PMP22, SNX10, LCP1, NRGN, CLEC2B, SELENOP, EEF1A2, GIMAP4, RCN2, SLC5A6, PLA2G4A, FBXO28, COL4A5, CAPZB, SFTPB, DRG1, SLC27A3, RTN1, RNASE6,
DPM3, CD4, CHN2, BCHE, PRUNE2, CYP2A6, GGCX, FOXA1, CCDC47, RARRES1, CTSC, CLEC10A, DCXR, TMX1, GDI2, PHB2, HSPA8, KIF20A, EXPH5, PTPRM, PSRC1, EMID1, IRF8, ACP2, TCEAL1,
CD302, CPB1, PPP3CB, IARS2, NRN1, SSR2, CCNC, CARTPT, SFTPA2, UGT2B15, CALD1, IL2RB, HLA-DMB, RAB20, GGA1, C1orf115, HEY1, SHTN1, CCR2, ILF2, GAPDH, NUSAP1, KLRB1, DEPDC1, SSR1,
MLPH, EPAS1, DUT, PCP4, TUBB2A, SLC6A14, SLC25A11, MRPL33, BCLAF1, NDRG2, PLK1, CALML5, KLHDC3, GRIA2, LPIN1, CDC42, SCGB1A1, ATP5F1C, DCLK1, PSMD3, GSTT1, SI, ADSL, SRC, GIMAP5,
REG1B, CCNA2, CXCL6, SDF2L1, REG1A, LSM2, WIF1, KLK3, TUBA1A, FOLH1B, NUMA1, HYOU1, IDI1, NDUFB6, SF3B5, SERPINA7, TFF1, AGPAT1, AKR1B1, LAMP2, DES, PART1, SERPINA4, GSTA4, PMM2,
ARL5A, ACO1, YBX3, PEA15, RAB32, GSTA1, LDOC1, GZMK, CD48, MGST2, RAB5C, ARFGAP3, GPR65, LGALS2, ADGRF5, MOCOS, GNG11, A2M, GTPBP8, CD59, CD1E, TCEAL9, MARCO, RNF130, GTSE1,
KCTD14, DCHS1, SF3B3, FHL1, BCL11A, TAGLN2, EIF3D, TYRO3, ITGB3BP, TNIK, ANPEP, GPM6A, TMEM39B, CYFIP1, LEPR, PTGDS, MS4A1, BEX3, MAMLD1, GTF2H5, MAF, RTL8C, MEX3D, CLCA1, HS3ST1
